lisuride-2046
Homo sapiens, Harmonizome dataset CMAP Signatures of Differentially Expressed Genes for Small Molecules

Set type: small molecule perturbation
Association: gene-small molecule associations by differential expression of gene following small molecule perturbation
Measurement: gene expression by microarray

Increased expression (99):
ACAN, ACTR3B, ALOXE3, ANKRD12, AP1AR, ARHGAP33, ARL1, ATR, AZI2, B3GNT4, BANP, BLZF1, CCPG1, CD164, CD2BP2, CETN1, CFAP74, CLTA, CRYM, CTH, CTSS, DEDD, DGCR11, DSN1, DST,
EIF3M, EIF4E, ELMO2, ERCC6, EXOC7, FOLR1, GNL3L, HFE, HOOK2, HTATIP2, IRAK3, JRKL, KBTBD4, LAMA4, LPP, MAGOHB, MAPK3, MED16, MED27, MOSPD2, MSH3, MTM1, MTMR6, MUC5AC, MXRA7,
N4BP2L1, NDRG2, NEFH, NF1, NFATC3, NFKB2, NINJ2, NRP2, NXPH3, OS9, PDK3, PEX7, PHF24, PIDD1, PLD2, PMS2P3, PPM1B, PRELID3B, PSG9, PSPH, PUS7L, RAB29, RAP1GAP, RASGRP2, RCAN1,
RECK, RECQL4, RPS11, RPS2, SHTN1, SLC35A3, SLC7A4, SMG1, SOX4, SPN, TFE3, TJP2, TLN2, TM2D1, TPST1, TRABD, TSPAN31, TXN2, UBE2O, UTP25, VWA8, YIPF2, ZIM2, ZNF721

Decreased expression (99):
UNKL, MICALL2, SNX6, MGRN1, CDCA3, PKN1, METTL25B, GPKOW, ERMP1, EVL, RBM47, WDR46, MPDU1, MLYCD, ERCC2, APOBR, C6orf47, BBC3, CISD1, SLC50A1, CEP72, CBR1, PARP16, HHIPL2, APEX2,
ATF7IP2, UBE2NL, CPTP, ACIN1, ADAMTS12, CIDEB, STAR, WDCP, ZNF408, WASHC3, KIFC1, ZC3H12A, STIM1, TAF12, ADAM15, ENO3, RABEPK, USB1, CCDC47, SMYD3, POLE, HIRA, ECHDC2, PCSK7, TRPM2,
ALPK1, CCDC88C, VILL, C1orf216, UXS1, YY2, RNF170, CTPS2, FMOD, BATF, FBXW7, PES1, CEP170B, PMVK, PRR13, H2BC7, SASH3, PTPRCAP, PLCD1, CLPB, CORO2A, FANCF, CDIP1, RUNX1-IT1, PLOD1,
ADGRE2, LPCAT1, CARHSP1, TNKS2, EMP3, ABHD17B, SLC25A40, CLN6, MXRA8, TAF5L, ECM1, WBP2, AGRP, BCS1L, SMAD7, DHX38, ARHGAP4, BAP1, GPR21, PACSIN2, CTDP1, TSEN2, ORC1, TRIM26
